Organism: Homo sapiens
Source: Enrichr library LINCS L1000 Chem Pert
Set type: genes differentially expressed after treatment with a drug or compound
Resource: https://clue.io/

Up-regulated or higher (52):
- PLXNB2 (plexin B2)
- KLF11 (KLF transcription factor 11)
- HBB (hemoglobin subunit beta)
- P4HTM (prolyl 4-hydroxylase, transmembrane)
- SRSF11 (serine and arginine rich splicing factor 11)
- CCL5 (C-C motif chemokine ligand 5)
- DACH1 (dachshund family transcription factor 1)
- FASTKD5 (FASTK mitochondrial RNA regulator 5)
- IL32 (interleukin 32)
- BCL6 (BCL6 transcription repressor)
- KCNK1 (potassium two pore domain channel subfamily K member 1)
- SNN (stannin)
- ITPR1 (inositol 1,4,5-trisphosphate receptor type 1)
- RSL1D1 (ribosomal L1 domain containing 1)
- RASGRP1 (RAS guanyl releasing protein 1)
- MT1E (metallothionein 1E)
- PLA2G15 (phospholipase A2 group XV)
- ACKR3 (atypical chemokine receptor 3)
- STMN2 (stathmin 2)
- S100A12 (S100 calcium binding protein A12)
- IFITM1 (interferon induced transmembrane protein 1)
- COL2A1 (collagen type II alpha 1 chain)
- BMP2 (bone morphogenetic protein 2)
- CXCL1 (C-X-C motif chemokine ligand 1)
- CDKN1A (cyclin dependent kinase inhibitor 1A)
- ATP6V0D1 (ATPase H+ transporting V0 subunit d1)
- KIAA0753 (KIAA0753)
- HCAR3 (hydroxycarboxylic acid receptor 3)
- RHOB (ras homolog family member B)
- COMP (cartilage oligomeric matrix protein)
- COG2 (component of oligomeric golgi complex 2)
- VCAM1 (vascular cell adhesion molecule 1)
- ESR1 (estrogen receptor 1)
- HSPA1A (heat shock protein family A (Hsp70) member 1A)
- TNFAIP2 (TNF alpha induced protein 2)
- FOLR1 (folate receptor alpha)
- CYRIA (CYFIP related Rac1 interactor A)
- HMOX1 (heme oxygenase 1)
- HES1 (hes family bHLH transcription factor 1)
- SCG5 (secretogranin V)
- CRABP2 (cellular retinoic acid binding protein 2)
- MAFB (MAF bZIP transcription factor B)
- PLK2 (polo like kinase 2)
- MRPS30 (mitochondrial ribosomal protein S30)
- CALB1 (calbindin 1)
- TPPP3 (tubulin polymerization promoting protein family member 3)
- NTRK2 (neurotrophic receptor tyrosine kinase 2)
- TARP (TCR gamma alternate reading frame protein)
- MARCKS (myristoylated alanine rich protein kinase C substrate)
- CLIC3 (CLIC family member 3)
- KLF10 (KLF transcription factor 10)
- PAK6 (p21 (RAC1) activated kinase 6)

Down-regulated or lower (103):
ZNF586 WWTR1 GTPBP8 TFPI DPP4 NDUFB2 THBS2 CHST2 ARHGEF12 DLC1 SRPX MMP1 SORL1 NOTCH2NLA APOD RDX LDHB ANP32E ITM2A WNT5A PDGFC GNG11 CENPE COL15A1 INTS3
DMD ITGB1 SPP1 TMEM50A MAN1A1 AZGP1 ATP2C1 ANK3 ITGA6 IFI16 ADAM10 MLLT11 MAP1B FTH1 GNG10 PROM1 MAPK13 SVIL LAMB1 PRDX4 PDGFRA UBE2J1 SEMA3C IL13RA2 CASC3
PPIE CCND2 AMIGO2 NRP1 TGFBR2 CKAP4 HNRNPH3 ANPEP TCF4 LAMA4 KCNMA1 PFN2 CP CKS1B CHMP4A LAMA3 RHOBTB3 RANBP1 KIF20A IL1R1 TOP2A ETV1 CSE1L PADI2 CFLAR
COL3A1 H2AZ2 SYNCRIP C3 LOXL2 VTCN1 SYNM SPARC IKBKE LOC100505650 TMX4 CEP15 HOXB7 RNF130 LAMC1 PFDN4 GALC COL5A2 MEIS2 ENPP2 LGR4 PRAME TGFBI ACSL3 UBE3B
TUBA1A TCN1 NIBAN1

Gene list: LJP005 PC3 24H-CGP-60474-0.12
